Silenced gene: GTPBP4
Species: Homo sapiens
Database: CM4AI KOLF21J CRISPRi Gene Perturbation Atlas, Harmonizome

Up-regulated genes (234):
OR2L2, MYT1L, SLC25A41, PCDHGB4, AGBL1, ZNF721, SOX7, SP6, CCDC195, PTK6, SLC22A24, KIAA1217, FBXO39, PTPRN, SHC4, BFSP2, RASSF6, NR4A3, EMILIN1, EVA1B, EED, WLS, ACAN, CATIP, NPIPA2,
PBOV1, RHPN1, MYPN, C1orf146, PSD2, FLACC1, FGF4, SYTL4, XPNPEP2, MINDY4B, RUNDC3A, MYZAP, DOK7, KCNMB1, ATOH8, PSTPIP1, UGT1A10, ACOT1, DBF4, TBX2, CSNK2B, PCDHA8, LPA, CHRNA10, AKR1B15,
CD160, NLRP9, BMP8A, CELA3A, GSTA4, PLK5, LRRD1, MS4A5, DLGAP5, CFAP184, PLD1, CNTNAP4, OXTR, HNRNPF, SH3TC1, PADI1, KYNU, TDRD6, H2AC15, SVOP, NNMT, HK3, C22orf42, GABRA2, ST3GAL3,
HLX, MMP12, PGAM4, GALNT5, PTX3, SPIRE2, SH3PXD2A, LAMA2, TEKT5, MISO1, GIT1, IL2RB, ACSM1, BHMT, ANKRD34A, CBY2, RNLS, YIPF7, CIMAP2, HSPB7, FAM86B2, KIF18A, DMP1, EMID1, TSPAN32,
CCDC27, PCNT, CCDC17, LRG1, TMEM176B, TGM2, WAS, HSPB2, CXCR4, RSPH10B, PAPOLB, HAPLN2, COMP, PPP1R3C, POU3F4, PIK3AP1, RASA4B, TEX12, CIITA, GNRHR, CYP2J2, ALDH8A1, ADGRF5, DRICH1, ADAMTSL2,
SLC38A8, PYGO1, HDAC8, CCDC158, ENTPD3, ADRB3, PCDHAC1, GPR149, FOXD1, STAP1, SCGN, KBTBD12, CHRM4, CPLX1, FXYD2, TAPBPL, PLA2G5, DAW1, PNMA8B, RSAD2, UNC13C, HOXB7, NOL4L, OR56A3, HORMAD1,
SULT1A2, PAM, HUS1B, TNFSF18, OR6F1, SAXO4, LY86, PSENEN, PRKD1, PGLYRP1, PDCL3, RSBN1L, PCDHGB5, GSTT2B, SFTA2, APBB1IP, HBP1, DYTN, PDK4, FAM209A, GOLPH3L, FAM229A, SLITRK1, TOR1AIP1, RIMBP2,
CHRNA9, PLPP4, MTMR14, SARS2, P2RY11, PRSS53, GPR50, POLDIP3, DHRS9, SYNE3, SLC23A1, CHRNB3, NCBP2L, LOC124900192, ZIC4, RAD9B, SHC3, SLC24A2, LTB, CD19, ZFP57, IFITM10, HSPA1L, PSCA, BNIP3,
CDON, HOOK2, GGTA1, NLRP14, CLUL1, CTAGE9, PRR22, GADL1, GCKR, ATP13A4, ZBED6, QNG1, CFH, ARR3, RTN4RL1, DCAF5, MZB1, C19orf38, PRDM1, NKX2-6, GDF9, OR10A2, MRPS2, TMPRSS11F, SPI1,
KLK15, NOD2, ART4, HMG20B, PARVG, C19orf67, SOCS1, TM4SF1, MYH15
